Set: 7d DTL
Species: Rattus norvegicus
Database: Enrichr library TG GATES 2020
Set type: genes differentially expressed in rat or human cells and tissues after a compound
Resource: https://toxico.nibiohn.go.jp/english/

Genes (155):
Abcc3, Abcc4, Ablim1, Acot3, Acsm2, Adam11, Adora2b, Aen, Afg2a, Aimp1, Akr7a3, Aktip, Aldh1a1, Anpep, Ap3m2, Apoa4, Arfgap3, Arhgap11a, Armcx2, Atf5, Atp5if1, Aurka, Ccna2, Ccnb1, Ccng1,
Cdca3, Cdt1, Cenpn, Copg1, Crat, Creld2, Cryl1, Cyp17a1, Cyp1a1, Cyp1a2, Cyp2j4, Cyp4a8, Dact2, Ddah1, Dnajb11, Dpp6, Ephx1, Ero1b, Esm1, Espl1, Extl1, Fgl1, Fmo5, Foxm1, Gch1,
Gclc, Ggt5, Gmppb, Gramd4, Gsta3, Gstt3, Gulo, Hgsnat, Hmmr, Hsd17b2, Hsp90b1, Hspa13, Hspa5, Hyou1, Igf2bp3, Igfbp5, Il7, Inhba, Inhbc, Inhbe, Irak1bp1, Irf9, Itgb6, Kcnj15, Kcnk12,
Kif20a, Kif20b, Kif22, Knstrn, LOC100912602, LOC102555400, LOC501038, Lox, Ltbp4, Manf, Marveld1, Mcm5, Mcm6, Me1, Mgst2, Mical2, Mid1ip1, Mmd2, Mme, Mrs2, Mthfr, Mtmr7, Mybl1, Ndufaf4, Nhej1,
Nolc1, Nop56, Nqo1, Nrg1, Nusap1, Ofd1, Parpbp, Pbk, Pck2, Pclaf, Pdia4, Plxnb1, Ptprs, Pyroxd2, R3hdm2, Rad23a, Ramac, Raph1, Rbfox3, Rbsn, Rcan2, Reps2, Rfc4, Rt1-ec2, RT1-S3,
Sbf1, Serp1, Skil, Slc16a10, Slc16a6, Slc17a3, Slc22a5, Slc22a8, Slc25a45, Slc2a5, Slc35b1, Spin2b, St6galnac4, Stac3, Stt3a, Tacc3, Tk1, Tmed3, Trim47, Tsr1, Ube2c, Ugt2b1, Ugt2b34l1, Upb1, Usp42,
Wdr43, Wdr46, Wfdc21, Zfp324, Zfp639
